Gene set: Cortex RNA M6 Module (Red) PMID26900923
Species: Homo sapiens
Database: Enrichr library HDSigDB Human 2021
Study: PMID:26900923
Set type: gene signatures collected for Huntington's disease research
Resource: https://www.hdinhd.org/

Genes (262):
TSPAN18, MEIS1, KLHL30, MGAM, USH1G, GDF6, LINC02210-CRHR1, SOX4, GREM1, ZNF608, GPRC5B, MEIS2, SYT6, FAM163A, CALB2, PBX1, HCN4, FAM217A, CACNA1S, PCP4L1, TAFA3, FBN2, PAPPA, INPP5J, SLC8A3,
STRC, CD1D, TRMT9B, MYO16, PSMB11, RFLNA, COL24A1, SCGN, KANK3, TMEM40, LY6G6E, GCNT1, DLL1, RAI2, IQCK, TMEM198B, VDR, FILIP1L, PPFIBP1, FRZB, TRIM67, RASSF4, RASA4B, SHISA3, LHFPL6,
DENND2A, PBX3, HAPLN3, IGF1, DLX5, COL7A1, ISOC1, CASP1, AKAIN1, GAD1, RHCG, GDPD5, MITF, CHRNA10, AKR1C2, SEMA3C, PELI2, ABI3BP, CRHR1, MCUB, SHISA8, TMEM163, TUBA8, ABLIM3, TFAP2C,
FAM110C, SLC43A3, PACSIN2, WNK4, NPR1, ADAMTS5, SLCO5A1, GREB1, LAMA3, DOC2GP, AKR1C1, SLC9A4, CLEC1A, PLEKHA1, GPNMB, LGR4, GPSM1, SHISA2, MTMR11, PTPRO, EPHA3, JUP, KCNN4, SLC25A41, DLX1,
BAMBI, AIRN, ARHGEF6, FHDC1, FAM20C, HEY2, TCP11L2, CDHR1, MPZ, ASPG, TNNI3, VASH2, UCN2, CDCA7, INSYN2B, OMP, MIR17HG, AKR1C4, CASP2, FOXD3, MAP3K1, SP9, LTBP2, SALL3, EGLN3,
VIPR2, CPNE4, KCNK13, AMPD2, BACH1, FGF16, EPB41L4A, CDCA7L, DLX2, CHRNA3, LGR5, RBMX, ZAR1, NTN4, SLC6A11, PRKAG3, CARD10, KCNK15, LRRC55, PROKR2, LYN, ECM1, PPP1CC, RASA4, HEPHL1,
SYT10, NMB, PIM1, KCTD12, TPO, STRCP1, TGFA, GDF11, IL20RA, PRSS56, RBM20, TRDN, SLC6A3, CLDN19, FYN, NLRP10, LGR6, MOB3C, REP15, PLEKHD1, RERG, EEPD1, GRM4, IGF2BP2, CXCR4,
GLRA4, IGSF3, FNDC5, PRDM1, CSDC2, NEB, PPP3CC, SYNPR, PRSS30P, MKRN3, S100A5, BTG1, GPR160, SMTNL2, SCUBE2, EPX, SSC5D, RASA3, TSPAN10, IGFBPL1, CPA6, OTOP2, GDPD4, CACNG5, TLL1,
TYRP1, GTF2IRD1, CYP39A1, TM6SF1, ZNF385C, FAM184A, TBX21, CHRNB4, RD3L, PLEKHA2, FRMD3, BEND7, METAP1D, GPR174, MMP19, CRYBG1, NT5E, TUBB6, WIF1, RASA2, GRIP2, SP7, ZNF385B, FABP7, EOMES,
SLC12A8, SLC6A9, BARHL2, FRMD7, PCBP3, SP8, TSHZ1, NDNF, STOML3, ADAMTS19, RAB37, GNG4, WNT7A, TH, PAX6, TIAM1, SLC38A8, PPM1J, AKR1C3, IRAG2, KLHL14, NPPA, SALL1, NPFFR2, CHRNA2,
TRH, ANKRD29, SERTAD4, MS4A15, SH3BGR, SGCG, TRIM62, CD28, TTC39C, YES1, NRIP3, ARTN
